CSNK2A2 knockdown 96h PC3
Homo sapiens, Enrichr library L1000 Kinase and GPCR Perturbations

Set type: genes differentially expressed after knockdown, knockout, mutation or overexpression of the named gene
Resource: https://clue.io/

Up-regulated or higher (300):
ATXN3L, GIT2, PAPOLB, EPB41L4A, MSH4, CTIF, MUSK, TRIM46, CFAP74, KIR3DL1, AVP, SLC25A6, CBL, LINC02249, FCGR1BP, ANKMY1, NCR2, DRICH1, NOVA2, TNP2, CSNK1D, IL12RB1, TCF3, PRPS1L1, PTGIR,
XCL1, TNIP3, PKD2L2, LYZL6, PRDM12, TRHR, COPS7B, SMPDL3B, MYBBP1A, SPIN2A, HCG4B, ZNRF4, FCGR2C, H3C1, MED31, RNPS1, SYNGR4, GNRH2, RXFP3, NUP214, FLT3LG, SLC6A7, IL19, KRT37, GUCY2F,
KCNJ14, CEACAM3, RPS20, GK2, ZNF460, CACNA1C, CRACDL, BOK, ADRB1, GNAT2, OR7C1, MIP, CDX4, PRAMEF12, NR2C2, CD300A, C5, KCNG1, XYLB, ANGEL1, LY6G6E, CDON, OR1F2P, PCDHA2, UBTF,
GPR45, SEC14L3, COL4A3, LCOR, OMP, MC3R, SPATA31F2P, DOT1L, CAPN10, SYT12, KCNMB2, KCTD17, H2AC4, ZNF780B, ABCC10, SUZ12, GRIN2B, UCP1, VWA7, ERC2-IT1, ST8SIA2, LRTM1, USP29, HCN4, RHPN1-AS1,
VCPIP1, MTHFSD, PLSCR2, F2RL3, GCGR, GDNF, PRAMEF10, ADAMTSL2, GTF2A1, ACVRL1, HYDIN, TEX15, AGRP, AGFG2, ZFR2, LIMK1, TMEM143, PSG11, SLC4A5, SHANK1, KIR2DL4, HTR1A, H2BC14, INSL6, ZNF549,
SPIDR, SLC25A30, H4C5, SYNPO2L, KRT32, KIAA1654, LINC00474, HES2, CCZ1, HMGB1, IL36R, PRKG1, PRDM11, DSTYK, ZNF154, INHBC, LINC00574, SARDH, FGF22, CACNB2, RPRD1A, SMIM2, MOS, IRGC, NR5A1,
IFNA7, CCIN, PVT1, MCPH1, H2AC18, ERN1, ITGB1, EXOC7, CHRNE, RLBP1, CLEC4M, RBMXL2, PROSER1, NEU3, FGF23, OCLM, LINC03124, ELK4, FBXW10B, SLC8A1, THRB, GABARAPL3, IL17A, SOX14, KLKB1,
SGK1, NTRK3, FRS3, SCAMP5, SCAND2P, TRAV8-3, ZNF221, PPP4R2, FUT6, ZNF749, KMT2D, WNT1, DMPK, CTAGE11P, PLA2G2E, PCSK6, DPEP2, DNAH17, TSSK2, PKDREJ, FNDC11, GNAT1, TNR, EFCAB6, LOC100131532,
TOP3A, TACR1, ST8SIA5, ZIC4, HOXD12, DRD3, ACKR5, AFF4, RPS14, TDRKH, KCNC4, ILF3, OPRL1, SLC1A7, SND1-IT1, KIR2DL3, NRF1, AOC2, POFUT2, FOXD2, MARS1, MAG, MYH13, URB1, GPR12,
RPS3A, HAND2, OR2J2, GON4L, ESRRB, GGA3, CHRNB3, MAPK4, KLHL35, EEF1D, L3MBTL1, FMO6P, PDPR, AP4E1, INTS8, DRD4, LLPH, USP22, HR44, AVPR2, SART3, SCRT1, HNRNPA2B1, DHX34, KIR3DS1,
KRT3, WDR55, AVPR1A, PGP, ZNF471, IL3, FAM76A, MAP2K7, KRT4, BTRC, WRNIP1, GSC2, CCR4, CD28, ZNF550, LRIT1, IKZF2, SRPK2, ARL2BP, CHRNA4, ZNF614, ACTL7A, RNF17, FRAS1, ARR3,
CCDC181, DOCK5, PACC1, MIER2, H4C7, H2AC15, GRIP1, PDHA2, BAZ2A, CDKL1, SGCD, INE1, ADAM3A, TRPC2, APOL5, IL5RA, SMG7-AS1, CRYGC, RAP1GAP, MAU2, ULK4, KCNJ4, LBX1, PTGER1, MCM3AP

Down-regulated or lower (300):
ABCB9 ACSBG1 ACSL6 ACSM1 ACTG1 ADAMTS20 ADAMTS8 ADCYAP1 ADRA1A ADRB3 AFG2B ANO2 ANP32CP AQP4 ARFGAP1 ARHGEF12 ARHGEF17 ARL14 ASB7 ASIC2 ASTE1 ATG5 BAG3 BHMT2 BIN1
BLZF1 BNIP1 BORA BTBD7 BUB3 C10orf95 C2orf72 CADM4 CADPS CANT1 CAPG CASR CBARP CDC25C CDH6 CDY1 CEACAM21 CEP350 CEP41 CEP97 CFAP68 CHAF1B CLASP1 CLCN1 CLCN5
CLCNKB CNGA3 CNGB3 COX11 CSNK1G2 CTF1 CUL3 CYP2A13 CYTH3 DDR1-DT DDX25 DDX47 DGCR11 DGCR5 DIS3 DLGAP2 DLX2 DMRT1 DNAJC28 DNM1L DOLPP1 DRD1 DST DUX1 EAPP
EDRF1 EFCAB11 EFNA3 EIF1B EMILIN2 ENTPD2 ETF1 EXOC6B FAM114A2 FAM182B FAM224A FASTKD2 FOXP3 FRMD1 GABRG3 GALR1 GARNL3 GEMIN7 GH2 GHSR GJA3 GJA8 GNAI3 GP5 GPR135
GRIK2 GRM1 GSTM2 GTF2F2 GTF3C3 H2BC3 H4C6 HAUS5 HCRTR1 HMGXB3 HNRNPA3P1 HPS1 HPS6 IGHV5-78 IL12B IL21 INKA2 ITSN1 KATNA1 KATNB1 KCNJ13 KDM5A KIAA0586 KIF1C KIF24
KIF25-AS1 KLHL26 KLHL29 KNL1 KREMEN2 KRTAP1-3 KRTAP4-7 LAMB4 LILRA5 LINC00588 LIPT1 LOC100130331 LOC100507164 LOC51145 LOC57399 LOC644450 LOC729799 LONP1 LOXL2 LRRC37BP1 LRRC40 MAGEB4 MEAF6 MFAP3 MMP26
MRPL12 MRPS28 NAA11 NACA2 NAP1L2 NBAS NDUFA9 NIN NME1 NOS1 NPAS3 NPR1 NPY2R NR2C1 NRBP1 NRG2 OLAH OR12D2 OR1A1 OR1E1 PCDH1 PCDHB11 PCDHGA1 PCMT1 PDC
PDX1 PIGH PIK3C2G PIK3R2 PIK3R4 PLD2 PMVK PNMA3 POLR2C POU2F1 POU2F3 POU3F1 PPEF2 PPM1B PPP2R5A PPP4R3B PRDM9 PRELID3A PREX2 PRKAA2 PRKAG1 PRKG2 PRKN PRSS53 PSMC2
PSMD8 RAB1A RAB3GAP2 RAB8A RABL6 RAN RAX RFPL2 RFPL3 RFXAP RGS7 RND2 RNF2 ROBO4 RPGRIP1 RPL24 RPL3 RPS9 RWDD1 SAP30 SCFD1 SCN7A SCRN3 SEMA6C SH3BP2
SHOX SIGLEC8 SLC18A1 SLC19A4P SLC4A2 SLC66A1 SLC66A3 SMAD4 SMOX SNPH SPDEF SPINT3 SPO11 SPR SPRYD7 SSX5 STXBP1 SUMO1 TAAR3P TAOK2 TAS2R10 TAS2R7 TAS2R9 TBL1Y TCL6
TCP10L TFDP3 THAP3 TIA1 TM9SF3 TMCO1 TMEM186 TNFRSF21 TRAPPC14 TRAPPC8 TRMO TRMT61A TRPC3 TRPV6 TSPY1 TTC12 TTC38 TTK TTLL5 TUBA3C TUBA4A TULP1 UBC USH2A USP12
USP49 UTP14C VCX2 VPS26A WDR62 WNT2B YIPF1 ZBTB35 ZBTB5 ZCCHC8 ZFP64 ZFPL1 ZFTA ZNF197 ZNF234 ZNF277 ZNF292 ZNF350 ZNF44 ZNF442 ZNF493 ZNF613 ZNF701 ZNHIT3 ZWINT
